Organism: Homo sapiens
Source: Harmonizome dataset LINCS L1000 CMAP Chemical Perturbation Consensus Signatures
Set type: small molecule perturbation
Association: gene-small molecule associations by differential expression of gene following small molecule perturbation
Measurement: gene expression by L1000 assay

Increased expression (187):
CDCP1, ARL4C, SNRPD3, PSMB8, KIR2DL4, GUCY1A1, RARS1, PI15, NSMAF, CYP2J2, ANGPTL4, ZC3H4, PIGL, TDRD3, IKZF3, SBSPON, PCNX1, WDR73, NEK3, GSTT2, GEMIN4, MRPS34, LY6E, TRIM14, REC8,
PARP4, EPN3, CCDC102B, DHX58, TSGA10, ZBTB20, CCDC86, CENPX, OXLD1, PLIN2, TMEM177, JHY, DNAJC16, LINC00474, TRIP10, ZFP2, SLC6A3, HSF2BP, SNX29, COQ6, APOBEC3G, ANAPC1, HTR4, SPN, SPTLC3,
SLC22A5, ERCC3, FBXW12, TLR3, XYLT2, SEMA3F, ZNF544, PLAAT4, BTG2, CASP6, AMACR, RAPGEF3, ZNF562, LY6G5C, RPL10, IL20RA, RGS12, PVT1, TFEB, CYB561D2, SAMM50, GPER1, POPDC2, APOBEC3C, SCRN1,
SLC19A1, KLRG1, FAT1, ASIC1, RFX7, OR12D2, RFPL2, MRPL46, SKAP1, EGLN3, MRPS2, SH2D3A, RFNG, NCR3, SAP30L-AS1, TRIM10, PGM1, PRR11, GALNT14, TNFSF11, MGAT5, EFNA5, ZNF385D, SH3BP4, DAPP1,
TMEM143, DNAI4, LHX2, BHLHE41, CDC14B, C1QTNF3, GUSBP3, MIPEP, AP2B1, CSF3R, DUS1L, CELSR1, CCZ1B, POLR1B, GNLY, HOMER3, LENEP, KIF13A, PATJ, QTGAL, BRME1, PALB2, EIF4ENIF1, PRF1, DYNC2I1,
SRM, EXOSC7, FJX1, MCAT, GATA2, WWC1, KMO, CLMN, MCM3AP, TRAPPC12, NOL6, CIAPIN1, TCTN3, TFPI2, BMP3, TBC1D9B, FRZB, COA3, INPP4B, IL12B, MPZL2, PTPRK, TUBG1, IL27RA, CATSPERG,
CNDP2, ZNF721, XRCC5, PMEPA1, OR10H2, GGT1, ZBED2, OPHN1, GUCY2F, ZNF74, ZBTB44, APOBR, PWP1, HAUS2, MCM7, CYP2B6, CUL4A, NUP155, RHBDF1, RAD54L2, GGTLC1, KIR3DL3, REXO4, TMCC1, MUC16,
NAA80, SEMA7A, RASL12, SCO2, CARD10, SLC49A3, PLXDC1, CUTC, OAS3, KAT2A, ACKR4, INPP5D

Decreased expression (168):
HMGCR, TGDS, ALDH6A1, BST1, ABI1, CYP51A1, MSMO1, BCL2L11, IDI1, HAS1, KCNK10, BHLHE40, NFIL3, CHGA, GYPB, STXBP1, HBP1, MEX3C, ICOS, GPR37L1, KLF9, IL6, DDIT4, STUM, SC5D,
CA11, PJA2, SNAPC1, SERP1, CMKLR1, ASNS, SLC25A36, YPEL5, SLC19A2, UBE2D3, ERP29, ARL8B, EIF2AK3, WRN, KIAA0513, HSD17B7, TSC22D3, ARHGAP5, SHOC2, XBP1, CLDN5, UBE2D1, NDEL1, CEACAM21, HERPUD1,
SLC8A2, RAD9A, RAB5A, RNF11, BCL10, PSAT1, HSPA13, BPI, SCRG1, SYP, RAP2A, DGKI, CSF3, SLC9D1, SHISAL1, ZNF175, PDGFRA, CTH, WDR37, VEZF1, ULBP1, MAFK, RAB11FIP1, KCNQ1DN, CHIC2,
DNAJB6, MAN2B1, CDKN2D, CLCN3, KLHL26, ENPP2, IFT20, IKZF5, SARAF, KRTAP1-1, PTPN2, PTPRN, SLC12A3, SPCS3, MYNN, PAPPA, TACC1, MEF2D, ENOX2, ATP2B1, ELMO1, SYT17, DHCR7, LZTFL1, STIP1,
BCAS2, ERP44, PITX2, KDM3A, ZFP36L2, VPS8, DCLRE1B, TRMT5, MOSPD2, KCTD12, IMPA1, CCDC92, NAP1L3, ANKRD49, IL6ST, COX7A2L, SLC10A3, SEC24D, SERINC1, BCKDHA, ABAT, MAP1LC3B, ZBTB11, WDR47, HIF1A,
MPHOSPH10, ZFPL1, PKN2, AFTPH, RAB33B, BRSK2, MOAP1, DIABLO, HSPA5, PDIA3, TMEM59, ALDOB, TOB2, SORT1, OXSR1, ASS1, TRIB1, CYTH1, TPD52L2, KCTD7, TIMP2, APLP1, ENC1, HADHB, ARMCX3,
IL24, GABARAPL1, HMGCS1, KCNG1, VAPA, SCG5, INSM1, TBCC, MBIP, ABCG5, KAT8, MVD, RAB2A, CLASRP, GOT1, MARCHF3, DENND5A, HIPK1

Set: BRD-K26459891
